Gene set: CPC012 ASC 24H-BRD-K73418978-10.0
Species: Homo sapiens
Database: Enrichr library LINCS L1000 Chem Pert
Set type: genes differentially expressed after treatment with a drug or compound
Resource: https://clue.io/

Up-regulated or higher (35):
NPAS2, ATP6V0E1, KIAA0509, MOG, RGS2, PRPF18, FGFR4, NPRL3, SYTL2, SOS2, CTNNAL1, IFNA14, ACOX1, IL12A, PTGES, RELB, ARHGDIA, FOXC2, IFNGR1, TBC1D1, DCTN5, ZBTB24, ATP6V0A1, TAF6, ITPR1,
IFT74, AAGAB, ADAM23, GNL3L, KNG1, MVB12B, FRMPD4, ITGA2B, P2RY13, ID4

Down-regulated or lower (38):
DYRK1B, RAI14, ARRB2, H4C4, EPS8L2, AP3D1, EP400, TSEN2, ANKRD12, HADHB, APMAP, AMIGO2, ANXA11, NKAPD1, ALDH18A1, CD81, CCDC92, ENPP1, EIF3M, AMMECR1, HCG4, CDC14B, TBXA2R, DLEC1, TMCO1,
TRAPPC11, POLE2, CA12, CASKIN2, YJU2, COLGALT2, BCR, EP300, FSTL3, PAK4, CLN3, SOCS2, AP1M2
